Gene list: Imiquimod (maleate)_NCI-H23
Species: Homo sapiens
Database: Harmonizome dataset Tahoe Therapeutics Tahoe 100M Perturbation Atlas
Description: Imiquimod (maleate) perturbation in NCI-H23 cell line (Tahoe Therapeutics)
Set type: drug perturbation
Association: gene-drug perturbation associations by differential expression of gene following drug perturbation
Measurement: gene expression by RNA-seq

Increased expression (100):
- HSP90AB1 (heat shock protein 90 alpha family class B member 1)
- TXNRD1 (thioredoxin reductase 1)
- TFPI2 (tissue factor pathway inhibitor 2)
- PABPC1 (poly(A) binding protein cytoplasmic 1)
- TOP2A (DNA topoisomerase II alpha)
- TPM3 (tropomyosin 3)
- EEF1A1 (eukaryotic translation elongation factor 1 alpha 1)
- RRM2 (ribonucleotide reductase regulatory subunit M2)
- HNRNPA2B1 (heterogeneous nuclear ribonucleoprotein A2/B1)
- NPM1 (nucleophosmin 1)
- TRIO (trio Rho guanine nucleotide exchange factor)
- MARCHF4 (membrane associated ring-CH-type finger 4)
- RTN4 (reticulon 4)
- PHIP (PHIP subunit of CUL4-Ring ligase complex)
- TEAD1 (TEA domain transcription factor 1)
- MKI67 (marker of proliferation Ki-67)
- LRPPRC (leucine rich pentatricopeptide repeat containing)
- XPO1 (exportin 1)
- MED13L (mediator complex subunit 13L)
- KPNA4 (karyopherin subunit alpha 4)
- WNK1 (WNK lysine deficient protein kinase 1)
- SMCHD1 (structural maintenance of chromosomes flexible hinge domain containing 1)
- NCAPD2 (non-SMC condensin I complex subunit D2)
- ETNK1 (ethanolamine kinase 1)
- CSDE1 (cold shock domain containing E1)
- ZCCHC7 (zinc finger CCHC-type containing 7)
- PRKDC (protein kinase, DNA-activated, catalytic subunit)
- NCAPG2 (non-SMC condensin II complex subunit G2)
- COG5 (component of oligomeric golgi complex 5)
- PPP6R3 (protein phosphatase 6 regulatory subunit 3)
- ZFAND3 (zinc finger AN1-type containing 3)
- PLCB4 (phospholipase C beta 4)
- BNIP3L (BCL2 interacting protein 3 like)
- YWHAZ (tyrosine 3-monooxygenase/tryptophan 5-monooxygenase activation protein zeta)
- PNN (pinin, desmosome associated protein)
- ADAR (adenosine deaminase RNA specific)
- CRIM1 (cysteine rich transmembrane BMP regulator 1)
- EIF4G2 (eukaryotic translation initiation factor 4 gamma 2)
- PPME1 (protein phosphatase methylesterase 1)
- SBF2 (SET binding factor 2)
- POLR2B (RNA polymerase II subunit B)
- CKAP5 (cytoskeleton associated protein 5)
- GMDS (GDP-mannose 4,6-dehydratase)
- SP3 (Sp3 transcription factor)
- RPL3 (ribosomal protein L3)
- KCNQ5 (potassium voltage-gated channel subfamily Q member 5)
- SRPK1 (SRSF protein kinase 1)
- ZNF292 (zinc finger protein 292)
- RNF145 (ring finger protein 145)
- KMT2E (lysine methyltransferase 2E (inactive))
- EXOC4 (exocyst complex component 4)
- MKLN1 (muskelin 1)
- KCMF1 (potassium channel modulatory factor 1)
- ATP1B3 (ATPase Na+/K+ transporting subunit beta 3)
- KDM2A (lysine demethylase 2A)
- RLIM (ring finger protein, LIM domain interacting)
- DIAPH3 (diaphanous related formin 3)
- DLGAP5 (DLG associated protein 5)
- CENPF (centromere protein F)
- EIF4B (eukaryotic translation initiation factor 4B)
- SMC4 (structural maintenance of chromosomes 4)
- JMJD1C (jumonji domain containing 1C)
- RUSC2 (RUN and SH3 domain containing 2)
- CALM2 (calmodulin 2)
- PCBP2 (poly(rC) binding protein 2)
- MIS18BP1 (MIS18 binding protein 1)
- TFG (trafficking from ER to golgi regulator)
- CSE1L (chromosome segregation 1 like)
- WDR43 (WD repeat domain 43)
- SNRNP200 (small nuclear ribonucleoprotein U5 subunit 200)
- ARL5B (ARF like GTPase 5B)
- ARID2 (AT-rich interaction domain 2)
- IGF2BP3 (insulin like growth factor 2 mRNA binding protein 3)
- PUM2 (pumilio RNA binding family member 2)
- POLR2A (RNA polymerase II subunit A)
- GPHN (gephyrin)
- NUP153 (nucleoporin 153)
- ANP32E (acidic nuclear phosphoprotein 32 family member E)
- RBM33 (RNA binding motif protein 33)
- NFAT5 (nuclear factor of activated T cells 5)
- IMMP2L (inner mitochondrial membrane peptidase subunit 2)
- CEP192 (centrosomal protein 192)
- RNF38 (ring finger protein 38)
- MDM2 (MDM2 proto-oncogene)
- ANLN (anillin, actin binding protein)
- PAN3 (poly(A) specific ribonuclease subunit PAN3)
- PPM1L (protein phosphatase, Mg2+/Mn2+ dependent 1L)
- OGA (O-GlcNAcase)
- ADAM9 (ADAM metallopeptidase domain 9)
- CTNNA1 (catenin alpha 1)
- TPX2 (TPX2 microtubule nucleation factor)
- H1-0 (H1.0 linker histone)
- NCKAP1 (NCK associated protein 1)
- BBX (BBX high mobility group box domain containing)
- IPO7 (importin 7)
- MELK (maternal embryonic leucine zipper kinase)
- YAP1 (Yes1 associated transcriptional regulator)
- SET (SET nuclear proto-oncogene)
- UBE2H (ubiquitin conjugating enzyme E2 H)
- DHX15 (DEAH-box helicase 15)

Decreased expression (100):
- AKAP12 (A-kinase anchoring protein 12)
- GAPDH (glyceraldehyde-3-phosphate dehydrogenase)
- ITPR2 (inositol 1,4,5-trisphosphate receptor type 2)
- TMSB10 (thymosin beta 10)
- SCD (stearoyl-CoA desaturase)
- IFI6 (interferon alpha inducible protein 6)
- YBX3 (Y-box binding protein 3)
- TPT1 (tumor protein, translationally-controlled 1)
- OSMR (oncostatin M receptor)
- RPL35A (ribosomal protein L35a)
- MTHFD1L (methylenetetrahydrofolate dehydrogenase (NADP+ dependent) 1 like)
- VIM (vimentin)
- TANC2 (tetratricopeptide repeat, ankyrin repeat and coiled-coil containing 2)
- AFF3 (ALF transcription elongation factor 3)
- ACTG1 (actin gamma 1)
- HLA-B (major histocompatibility complex, class I, B)
- HMGA2 (high mobility group AT-hook 2)
- IER3 (immediate early response 3)
- CAVIN1 (caveolae associated protein 1)
- RPL37 (ribosomal protein L37)
- TPM4 (tropomyosin 4)
- PITPNC1 (phosphatidylinositol transfer protein cytoplasmic 1)
- EGR1 (early growth response 1)
- RPS8 (ribosomal protein S8)
- RNF213 (ring finger protein 213)
- HSP90B1 (heat shock protein 90 beta family member 1)
- PARP14 (poly(ADP-ribose) polymerase family member 14)
- GNAS (GNAS complex locus)
- MT2A (metallothionein 2A)
- PTMA (prothymosin alpha)
- STC1 (stanniocalcin 1)
- PHLDB2 (pleckstrin homology like domain family B member 2)
- NCOA7 (nuclear receptor coactivator 7)
- RPL31 (ribosomal protein L31)
- RPL26 (ribosomal protein L26)
- IGF1R (insulin like growth factor 1 receptor)
- WSB1 (WD repeat and SOCS box containing 1)
- THSD4 (thrombospondin type 1 domain containing 4)
- PDE10A (phosphodiesterase 10A)
- YWHAB (tyrosine 3-monooxygenase/tryptophan 5-monooxygenase activation protein beta)
- HSPA5 (heat shock protein family A (Hsp70) member 5)
- RPS3 (ribosomal protein S3)
- RIMS2 (regulating synaptic membrane exocytosis 2)
- BASP1 (brain abundant membrane attached signal protein 1)
- LOC102724023 (glutamine amidotransferase class 1 domain containing 3B)
- FTL (ferritin light chain)
- RPL34 (ribosomal protein L34)
- RPL38 (ribosomal protein L38)
- S100A10 (S100 calcium binding protein A10)
- RPS27 (ribosomal protein S27)
- ERO1A (endoplasmic reticulum oxidoreductase 1 alpha)
- RPL37A (ribosomal protein L37a)
- FBXO11 (F-box protein 11)
- MARCKS (myristoylated alanine rich protein kinase C substrate)
- RPL9 (ribosomal protein L9)
- MYL12A (myosin light chain 12A)
- RPL11 (ribosomal protein L11)
- ATG7 (autophagy related 7)
- FMNL2 (formin like 2)
- IGF2 (insulin like growth factor 2)
- RPLP1 (ribosomal protein lateral stalk subunit P1)
- SLC25A37 (solute carrier family 25 member 37)
- RPS6 (ribosomal protein S6)
- GNB1 (G protein subunit beta 1)
- PATJ (PATJ crumbs cell polarity complex component)
- EIF2AK2 (eukaryotic translation initiation factor 2 alpha kinase 2)
- PRKCE (protein kinase C epsilon)
- EIF4G3 (eukaryotic translation initiation factor 4 gamma 3)
- SHANK2 (SH3 and multiple ankyrin repeat domains 2)
- RPL23 (ribosomal protein L23)
- S100A11 (S100 calcium binding protein A11)
- RPS24 (ribosomal protein S24)
- PRH1 (proline rich protein HaeIII subfamily 1)
- RYR3 (ryanodine receptor 3)
- ARPC2 (actin related protein 2/3 complex subunit 2)
- RPL36A (ribosomal protein L36a)
- KPNB1 (karyopherin subunit beta 1)
- SLC2A3 (solute carrier family 2 member 3)
- HELZ2 (helicase with zinc finger 2)
- EML4 (EMAP like 4)
- SEMA4B (semaphorin 4B)
- EGFR (epidermal growth factor receptor)
- MCL1 (MCL1 apoptosis regulator, BCL2 family member)
- GOLGB1 (golgin B1)
- PYGL (glycogen phosphorylase L)
- HLA-C (major histocompatibility complex, class I, C)
- ETV6 (ETS variant transcription factor 6)
- RPL8 (ribosomal protein L8)
- CANX (calnexin)
- IFIH1 (interferon induced with helicase C domain 1)
- TPM2 (tropomyosin 2)
- RPS19 (ribosomal protein S19)
- ZBTB20 (zinc finger and BTB domain containing 20)
- NDRG1 (N-myc downstream regulated 1)
- STAT3 (signal transducer and activator of transcription 3)
- TM4SF1 (transmembrane 4 L six family member 1)
- ENOSF1 (enolase superfamily member 1)
- EPAS1 (endothelial PAS domain protein 1)
- MAP3K20 (mitogen-activated protein kinase kinase kinase 20)
- KLF6 (KLF transcription factor 6)
